Organism: Homo sapiens
Source: Enrichr library LINCS L1000 Chem Pert
Set type: genes differentially expressed after treatment with a drug or compound
Resource: https://clue.io/

Up-regulated or higher (35):
- ACSBG1 (acyl-CoA synthetase bubblegum family member 1)
- ADIPOR1 (adiponectin receptor 1)
- AIPL1 (AIP like 1 HSP90 co-chaperone)
- ATP2C1 (ATPase secretory pathway Ca2+ transporting 1)
- BMAL1 (basic helix-loop-helix ARNT like 1)
- BTBD3 (BTB domain containing 3)
- BZW2 (basic leucine zipper and W2 domains 2)
- C14orf93 (chromosome 14 open reading frame 93)
- C2orf72 (chromosome 2 open reading frame 72)
- CAMLG (calcium modulating ligand)
- CCKBR (cholecystokinin B receptor)
- CCL18 (C-C motif chemokine ligand 18)
- CCL5 (C-C motif chemokine ligand 5)
- CD93 (CD93 molecule)
- CDKN2A (cyclin dependent kinase inhibitor 2A)
- CH25H (cholesterol 25-hydroxylase)
- CLBA1 (clathrin binding box of aftiphilin containing 1)
- CLOCK (clock circadian regulator)
- DENR (density regulated re-initiation and release factor)
- DHRS9 (dehydrogenase/reductase 9)
- DYRK1B (dual specificity tyrosine phosphorylation regulated kinase 1B)
- EHMT1 (euchromatic histone lysine methyltransferase 1)
- ELAVL4 (ELAV like RNA binding protein 4)
- GTF2E2 (general transcription factor IIE subunit 2)
- GTSE1 (G2 and S-phase expressed 1)
- KCNK1 (potassium two pore domain channel subfamily K member 1)
- KNOP1 (lysine rich nucleolar protein 1)
- LMX1B (LIM homeobox transcription factor 1 beta)
- OGFOD3 (2-oxoglutarate and iron dependent oxygenase domain containing 3)
- PAGR1 (PAXIP1 associated glutamate rich protein 1)
- PLEKHM1 (pleckstrin homology and RUN domain containing M1)
- PTPRC (protein tyrosine phosphatase receptor type C)
- SLC35A1 (solute carrier family 35 member A1)
- SPR (sepiapterin reductase)
- ZNF83 (zinc finger protein 83)

Down-regulated or lower (62):
- COCH (cochlin)
- NPEPL1 (aminopeptidase like 1)
- ZSCAN12 (zinc finger and SCAN domain containing 12)
- HSPH1 (heat shock protein family H (Hsp110) member 1)
- ZNF787 (zinc finger protein 787)
- TCF12 (transcription factor 12)
- ALMS1 (ALMS1 centrosome and basal body associated protein)
- DDX19A (DEAD-box helicase 19A)
- HLTF (helicase like transcription factor)
- STEAP1B (STEAP family member 1B)
- ITGA8 (integrin subunit alpha 8)
- ARL2BP (ARF like GTPase 2 binding protein)
- P2RY2 (purinergic receptor P2Y2)
- SNX11 (sorting nexin 11)
- ZNRF4 (zinc and ring finger 4)
- PKLR (pyruvate kinase L/R)
- ZSCAN5A (zinc finger and SCAN domain containing 5A)
- NALF2 (NALCN channel auxiliary factor 2)
- UBE3B (ubiquitin protein ligase E3B)
- RAD9A (RAD9 checkpoint clamp component A)
- CYP51A1 (cytochrome P450 family 51 subfamily A member 1)
- ADD3 (adducin 3)
- SMNDC1 (survival motor neuron domain containing 1)
- PRKG1 (protein kinase cGMP-dependent 1)
- AMPD3 (adenosine monophosphate deaminase 3)
- RBCK1 (RANBP2-type and C3HC4-type zinc finger containing 1)
- HNRNPH2 (heterogeneous nuclear ribonucleoprotein H2)
- BSPRY (B-box and SPRY domain containing)
- MOG (myelin oligodendrocyte glycoprotein)
- P2RY13 (purinergic receptor P2Y13)
- IDH2 (isocitrate dehydrogenase (NADP(+)) 2)
- ARIH1 (ariadne RBR E3 ubiquitin protein ligase 1)
- ZSWIM1 (zinc finger SWIM-type containing 1)
- ZRSR2 (zinc finger CCCH-type, RNA binding motif and serine/arginine rich 2)
- SFN (stratifin)
- ZNF839 (zinc finger protein 839)
- BMP10 (bone morphogenetic protein 10)
- CRTAP (cartilage associated protein)
- TCF20 (transcription factor 20)
- HLF (HLF transcription factor, PAR bZIP family member)
- IDH3A (isocitrate dehydrogenase (NAD(+)) 3 catalytic subunit alpha)
- BLMH (bleomycin hydrolase)
- REEP4 (receptor accessory protein 4)
- ZNF84 (zinc finger protein 84)
- PWP1 (PWP1 homolog, endonuclein)
- BCKDK (branched chain keto acid dehydrogenase kinase)
- EPOR (erythropoietin receptor)
- P2RY14 (purinergic receptor P2Y14)
- MAT2A (methionine adenosyltransferase 2A)
- DMWD (DM1 locus, WD repeat containing)
- URI1 (URI1 prefoldin like chaperone)
- ACKR4 (atypical chemokine receptor 4)
- GFI1 (growth factor independent 1 transcriptional repressor)
- SKIC2 (SKI2 subunit of superkiller complex)
- ERG (ETS transcription factor ERG)
- PAX8 (paired box 8)
- ZSCAN16 (zinc finger and SCAN domain containing 16)
- SLC14A2 (solute carrier family 14 member 2)
- ZNF93 (zinc finger protein 93)
- ZP2 (zona pellucida glycoprotein 2)
- IPO9 (importin 9)
- ZNHIT3 (zinc finger HIT-type containing 3)

Gene list: CPC005 VCAP 6H-periplocymarin-10.0
